Organism: Homo sapiens
Source: Enrichr library LINCS L1000 Chem Pert Consensus Sigs
Set type: genes differentially expressed after treatment with a drug or compound
Resource: https://maayanlab.cloud/sigcom-lincs/#/Download

Up-regulated or higher (249):
ACADM, ACAT1, ADA, ADIPOQ, ADM, AFP, AGAP1, AGPAT5, AKAP12, ANPEP, APLP1, ARFGEF1, ARHGAP32, ASPN, ATF3, ATP1B3, B3GALNT1, BAZ1A, BCAT1, BST2, BTBD3, C2CD5, CADM1, CALM3, CALR,
CARD10, CASP2, CCDC86, CCNE1, CD9, CDC20, CDC25A, CDC45, CDKN2C, CEBPA, CENPN, CHD1L, CHRNA5, CHRNA9, CLINT1, CNIH3, CRISP3, CSNK1E, CSRP2, CTBS, CTPS1, CYCS, DCT, DDX10, DDX21,
DDX60, DENND1A, DGAT1, DHRS2, DIPK1A, DKC1, DMAC2L, DMD, DNMT3B, DOCK4, EAPP, EFHC2, EIF2S3, ELANE, ELOC, EMX2, ENO3, EPHA3, ERAP2, EREG, F2RL1, FABP5, FAM13A, FAR2, FBXL12,
FBXO11, FOLR1, FOXJ3, FRMD4B, GDF15, GLDC, GLUD1, GLUD2, GMCL1, GNAQ, GNAS, GNG5, GPNMB, GPX7, GRK2, HACD3, HBB, HERC5, HERC6, HIGD2A, HILPDA, HK2, HNRNPL, HOMER3, HOXA10,
HOXC6, HPCAL1, HSD17B2, HSPA8, IDH2, IFI27, IFI44, IFI44L, IFI6, IFIT1, IFIT2, IFIT3, IFITM1, IL1RN, IMPA2, INAVA, IRF7, ISG15, JMJD6, KLHL41, KRT23, LGALS3BP, LIMS1, LY6E, LYPLA1,
LYZ, LZTS1, MAB21L1, MAGEA1, MAGEA10, MAGEA12, MAGEA3, MAGEA4, MAGEA6, MAGEB2, MARCKSL1, MCM10, MCM4, MCOLN1, MPP1, MRPL15, MRPL34, MRPS16, MSLN, MT1H, MT1HL1, MT1X, MT2A, MX1, MX2,
MXI1, MYD88, NOLC1, NREP, NRGN, NRIP3, NTS, OAS1, OAS2, OAS3, OASL, PARP12, PAX6, PBLD, PCK1, PCOLCE2, PDE3B, PDLIM3, PDLIM5, PGF, PLAC8, PLCB1, PLIN3, PLK1, PLN,
PLTP, PNMA8A, POSTN, PPIF, PRAME, PROCR, PROM1, PRPS2, PTGS2, PTHLH, PTPN3, RAB11FIP1, RAB4A, RBM38, RFNG, RNF128, RPIA, RPS4Y1, RRAGD, RRP12, RRS1, RSAD2, RTN2, SCG2, SCG3,
SELENOP, SGK1, SIK1, SINHCAF, SLBP, SLC25A46, SLC39A4, SLC3A1, SLC6A8, SLCO4A1, SMS, SNRPB, SORBS3, SORL1, SPRR3, STATH, TBC1D1, TBXA2R, TEX10, TEX30, TGIF1, THAP11, THAP4, TIMM9, TMEM158,
TOR1A, TOR1AIP1, TOX, TPM4, TRAM1, TRIM14, TYMS, TYRP1, UBR7, UCP2, UGT2A3, UPK1B, USP18, VTCN1, WDR3, WDR45B, WIF1, WT1, XAF1, XPNPEP1, YRDC, ZNF395, ZNF512B, ZYX

Down-regulated or lower (243):
ASNS, AKR1B10, PDK4, PLPP3, GPATCH8, CILP, GALNT7, RHOF, PBX3, RARRES1, WDR7, NEFH, CD27, CX3CR1, SERPINE2, CCL19, PTGDS, NUPR1, IFNGR1, AHR, FKBP10, ABCC3, CXCL9, KYNU, ME1,
TFF3, ACKR1, GSTP1, CDH1, DST, JCHAIN, DCLK1, LCN2, IL32, LEPR, AKR1B1, GTF2H1, CEMIP, MPZ, NCK1, SLIT2, CYP1B1, PCK2, ZFP36L1, GAS6, APOC1, ADIRF, TFF1, NMB, TRIM16,
ALOX5AP, RNF43, APOC2, IRS2, DCTN2, FADS2, ANXA3, TIMP1, MYO5C, FUT8, UCHL1, NRCAM, AKR1C2, RSRP1, THY1, NUAK1, CCR7, KRT6B, CHMP4A, MLPH, IL2RB, MMP12, BIRC3, F3, HPX,
CYBRD1, CCL4, IKZF1, ALOX5, DPY19L1, CFB, XPOT, SERPINA3, DSP, VCAM1, CXCL5, NID2, CXCL6, LAMB3, BASP1, TACSTD2, GZMK, TGFBR2, FIS1, DUOX2, DHCR24, CD81, SCNN1A, CHI3L1, DENND2D,
MSMO1, CD2, C1R, UGCG, HMGCS1, SLAMF7, LST1, NNMT, SERPINB4, COX7A1, SPOCK2, TGM2, BMP4, CFHR2, AHNAK, NEBL, RGS10, DDIT4, CDK14, AQP1, PALLD, VAMP1, SLC7A5, ABCA8, REG3A,
HEXA, NUP85, PSAT1, UGT2B15, SERPINF1, AKR1C1, SCD, ADAM28, FGR, SPINK4, CD52, TXNDC9, ALCAM, KCNJ2, HLA-DMB, PPP2R5E, STK10, STMN2, C1QB, LAMC2, CLU, PCDH9, PITPNC1, TIMP3, ARHGAP29,
SERPINB9, AMOTL2, SLC3A2, CAPG, HP, GPM6B, SCGB1D2, P2RY13, CXCL13, P2RY14, SLC12A8, SYT1, GZMA, WASHC4, FKBP11, NAV2, GSAP, GJA1, LCK, TGFBI, IGFBP4, MINDY1, TNFRSF11B, MMP7, TPBG,
CD79A, CHI3L2, QPCT, LIPG, PLSCR3, BLNK, SRD5A1, KLK6, HERPUD1, C1S, LTF, MXRA5, DEFB4A, SEL1L3, KRT7, CST6, POU2AF1, CTSH, COL6A3, SPINT2, PLSCR4, PLA2G2A, MSN, ZNF589, SOX9,
ITGB4, LXN, OS9, TSC22D3, MAP3K5, DCN, TNFRSF17, SLC7A11, CXCL1, RARRES2, KCNN4, CYP51A1, AGR2, CCNB1, TSPYL5, MET, LMO4, SFRP4, FBN1, PAPSS2, TSPAN31, PAN2, PDZK1IP1, TCN1, ISLR,
OLFM4, CXCL2, LTB, FBLN5, CHAC1, EPHB2, CA2, CPA3, SORD, REG1A, ASS1, CAV2, FBLN1, FCGBP, KLF7, SPINK1, RPS6KA2, TPD52L1

Set: BH3I-1
